# Alfacalcidol

Organism: Homo sapiens
Source: Enrichr library LINCS L1000 Chem Pert Consensus Sigs
Set type: genes differentially expressed after treatment with a drug or compound
Resource: https://maayanlab.cloud/sigcom-lincs/#/Download

Up-regulated or higher (247):
ACKR3, ADD3, AHNAK2, AK1, AK4, AKR1B10, ALAS2, ALDH3A1, ALOX5, ALOX5AP, AMIGO2, ANO1, ANXA2, ANXA9, APOBEC3G, AREG, ARHGEF2, ARL4C, ARPC1B, ASNS, ATF3, ATP6V1D, AUTS2, AXL, BASP1,
BCL3, BHLHE40, BLVRB, C5AR1, CA12, CAPG, CCNL2, CD14, CD163, CD44, CD58, CDC14B, CDKN1B, CFI, CHIC2, CLEC5A, CLEC7A, COL16A1, COL5A1, COLEC12, CST1, CTSB, CTSS, CX3CR1, CXCL2,
CXCL8, CYBB, DBN1, DDIT4, DHRS2, DHRS3, DIPK1A, DUOX2, DUSP5, EDEM1, EHBP1L1, EIF1AY, EIF4EBP1, ELF3, EMP3, ENO2, ESR1, F3, FBN2, FBP1, FCGBP, FERMT1, FEZ1, FGG, FKBP11,
FLNA, FLOT1, FN1, FOSL2, FOXF1, FOXG1, FPGS, FSTL1, FTH1, GALNT10, GALNT12, GALNT6, GATA6, GPRC5A, GPX2, GSDME, HBB, HBEGF, HDGFL3, HMOX1, IER3, IFI27, IFITM1, IGFBP2, IGFBP3,
IGFBP4, IGFBP6, IL1A, IL1RN, INHBA, IRF7, ISG20, ISLR, ITGAV, ITPKB, JUNB, KCNJ15, KDM5D, KLF2, KLF6, KLHDC2, KRT13, KRT19, KRT23, LAMA5, LAMB1, LBH, LCN2, LIMCH1, LOXL2,
LRRC15, LSP1, LTBP1, LTBP3, LYPLA1, LYZ, MAGED2, MAOA, MARCKSL1, MB, MDK, MECOM, MINDY1, MLPH, MMD, MMP11, MRC2, MRPS16, MUC5AC, MUC5B, MVP, MYC, MYLIP, NFKBIA, NRIP3,
NT5E, NXN, OLR1, PAN2, PCK2, PDGFC, PFKL, PGGHG, PHGDH, PKIG, PLA2G2A, PLAT, PLAUR, PLEK2, PLEKHA5, PLGRKT, PLP2, PLTP, PPARD, PPP1CA, PPP2R5E, PRAME, PROCR, PRR7, PTGS2,
PTPRD, RAB15, RAB4A, RBP1, RFTN1, RGCC, RGS1, RHBDF2, RHOBTB1, RIN2, RPS4Y1, S100A8, S100A9, SAT1, SATB2, SCAND1, SCG5, SCUBE2, SDC4, SELENBP1, SERPINB1, SIGIRR, SLC25A37, SLC2A1, SLC38A1,
SLC7A11, SLC7A5, SLN, SOBP, SORL1, SPINK1, SPRR3, SRGN, SRPX2, STC2, STEAP1, STK10, SULF1, TCIRG1, TDO2, TFPI2, TGFBI, TGM2, THBS2, THBS4, TMOD1, TMPRSS4, TNFAIP2, TNFAIP3, TNFRSF10B,
TNFRSF25, TNIP1, TNNT1, TPBG, TREM1, TRIOBP, TSC22D1, TSKU, TSPAN4, TSPAN5, TTN, TWF1, TWIST1, TXNDC9, UPP1, VCAM1, VCAN, VEGFA, VEGFC, WIF1, WWC3, ZFP36L1

Down-regulated or lower (246):
ABHD10, ACSL1, ADCY9, ADH1B, ADI1, AGPAT5, ALDOB, AMDHD2, ANK2, ANKRD10, ANPEP, APOD, AQP3, ARHGAP29, ARHGEF10, ARHGEF7, ASCL1, ASPA, ASRGL1, ATP8B4, AZU1, BBOX1, BRCA1, CA4, CALCA,
CALCRL, CAPN6, CASP10, CAST, CAV1, CAV2, CAVIN2, CCDC47, CCNB1IP1, CCNB2, CCND3, CCNE2, CDK2AP1, CDK5R1, CDK6, CDSN, CEACAM1, CENPN, CEP70, CHGB, CLC, CLDN10, CLDN8, CLU, COBLL1,
COCH, CPD, CPE, CR2, CREB3L2, CRISP3, CTDSPL, CTSG, CXCL13, CYBRD1, DEFA4, DHDDS, DLK1, DMD, DNAJB1, DNAJC6, DPP4, DST, DTL, EAF2, EDNRB, EIF5A, ELANE, EMC2, EMCN,
ENPP2, ETV5, EXO1, FAM13B, FANCI, FBLN5, FBXO21, FEN1, FGF13, FKBP5, FMO1, FN3KRP, FOLR1, FOXC1, FSD1, FXYD2, FZD6, GABRP, GATM, GBA3, GINS2, GLRX2, GNA14, GPC3, GPI,
GSN, HACD2, HOXC10, HOXC6, HSPA1A, HSPH1, IARS2, IDH3A, IGF2BP3, IGFBP5, IL17RB, INSR, ITGAE, KCTD9, KLF4, KLHL21, KRT2, KYNU, L1CAM, LGALSL, LGR4, LPIN1, LTF, MAGEB2, MAMLD1,
MAN1A1, MAOB, MAP7, MBNL1, MCOLN1, MCOLN3, MFSD1, MMP7, MNS1, MPO, MSRB1, MT1E, MT1X, NCAPD3, NCK1, NDUFAF4, NEFH, NEFM, NELL1, NFIB, NID1, NOL11, NQO2, NR2F2, NUP85,
OIP5, OLFM4, OPN3, ORC1, ORC6, P2RX1, P2RX5, PADI2, PARP2, PCSK1, PDK4, PDLIM2, PDXDC1, PDZK1, PDZK1IP1, PIN1, PLCG2, PMP22, PPIF, PPL, PPM1D, PPP1R16B, PRG2, PSMC3, PSMD5,
PTGER3, PWP1, RAB3B, RAB40B, RAD51AP1, RALYL, RBM15, RCAN1, RDX, RFC5, RGS5, RNASE2, RNASE3, RND3, RNF138, RREB1, RTN2, S100A7, SACM1L, SAP30, SC5D, SCG2, SCGB1D2, SCGB2A2, SDC2,
SERPINB5, SF3A2, SFRP1, SGK1, SLC3A1, SLC6A14, SLC6A15, SMC1A, SNRNP25, SOS1, SOX10, SPARCL1, SPTBN1, STAR, STOM, STUB1, SUV39H1, TCF7L2, TCTA, TENT5A, TEX2, TGFBR2, TIMM9, TLK2, TMEM131L,
TMEM135, TOR1AIP1, TSPAN8, TSPYL5, TUBA4A, TUBD1, TYRO3, UBE4A, UCHL5, UNG, UTRN, VWA5A, WASHC4, WBP11, WWTR1, ZBTB16, ZBTB18, ZDHHC11, ZMPSTE24, ZNF263, ZNF586
